# CPC004 A375 6H-daunorubicin-10.0

Organism: Homo sapiens
Source: Enrichr library LINCS L1000 Chem Pert
Set type: genes differentially expressed after treatment with a drug or compound
Resource: https://clue.io/

Up-regulated or higher (65):
PTMA, DNPH1, PPP2R5D, NPAS1, ARHGDIA, EID1, TGFBR2, CYP1A2, LAMC3, CCND2, OLFML2B, APC2, ANK1, ATP2A3, TCF3, CAND1, CYP2R1, PROM1, ADAM17, AKAP7, CHCHD7, TMPRSS3, KLK13, COPZ1, OGT,
CMTM6, IGF2R, GNA15, PHC1, CIB2, IL27RA, ENTPD4, KIF22, CROCCP3, RREB1, LAMB4, SEC63, LILRA6, OPRM1, GPRASP3, MAP2K7, PRPF18, DNASE2, CNOT1, SLC26A1, IER3IP1, COPS8, TGM2, TBC1D1, EIF2B3,
MRPL24, IGFALS, EGFR, SYNRG, WWC2, KNOP1, TMEM156, ACAA2, ASS1, TMT1A, IFRD1, IREB2, BBIP1, IFT74, RRN3

Down-regulated or lower (106):
OXA1L HSPH1 FOXC2 PHGDH ZXDB CAPRIN1 KHDC4 TASOR2 BABAM2 DOC2B IGHM CCDC33 MAP2K5 DHRS2 AMDHD2 HIKESHI ATXN7L1 DNAJA3 CENPC GNPDA1 CCND3 AUP1 COPZ2 CCR9 KLHL21
ARID5B EGFR MEIS3P1 BSPRY CCNL1 EXTL3 TMCO1 SH3BP5 POU5F1P4 CDH6 FUBP3 BHLHE40 CASP10 NNT GABRB3 YJU2 HS3ST1 SESN1 DEPDC5 GOSR2 GRB10 EML3 DPYSL3 JADE2 CYP27B1
HBB HFE COL8A1 HCG4 HOXD10 CASP6 DNAJC2 FOXA2 HSP90AB1 DICER1 APEH SPEN ATP6V1C1 MAP2K2 DPYD JPT2 AJAP1 MTMR7 DOCK6 ASPHD1 CCL5 CD6 CTF1 PTPRK LRP10
PSMA7 NCR3 ADH5 NOSIP ALX3 CALM1 CTSD COPS7A HDGFL3 ZNF586 ANGPTL2 GDI2 EVL FLJ42627 HDAC6 HAND2 DNAL4 CA4 CDC40 LPGAT1 MELK RECK EIF4A1 BCR ACP1
CARMIL1 AASS HHEX FUT3 CHEK1 ARHGAP33
